Organism: Homo sapiens
Source: Enrichr library LINCS L1000 Chem Pert
Set type: genes differentially expressed after treatment with a drug or compound
Resource: https://clue.io/

Up-regulated or higher (88):
HUNK KCNQ2 LPCAT4 CACNB2 CLCNKB HTR3A NR4A3 XK IQSEC3 IL22RA1 PPIB PSORS1C2 CAST CNOT8 NPR2 NPAS2 NPY ITPR1 PRAMEF11 BCL6 ATP6V0A1 JUN PRPSAP2 OR10J1 FAM234B
BTG1 NSUN6 OPTN IFI44L APOA1 TGFBR2 TG NCAM1 NPTN IGKC HDGFL3 AKAP13 ATP6V0E1 CLOCK IQGAP1 PPIA AGPAT5 ITIH4 HIC2 NEU2 IER3IP1 ITGB4 CD40 IER3 CTAG2
NOS2 IFT81 PPP2R5D IL16 HNRNPA3 TMPRSS3 KDM4A ZNF329 TGM2 RETSAT TM4SF1 UTP14A ADCY9 TCF3 WSB1 LAMP2 YRDC WDR59 AGER ZNF148 NOX1 ADRA1A TAPBPL PRAMEF12 IGFALS
AFF1 HTR2C CNOT3 PPFIBP2 TIMP3 INPP5B MAPRE3 MS4A12 NPHS1 LEPR IFNW1 ITGBL1 TBC1D1

Down-regulated or lower (82):
FBN1, IGL, SKIC2, ESRP2, CASP3, KLHL21, AMDHD2, FKBP4, PSMC6, ATXN7L1, STAT5B, HADHB, FLOT1, CENPC, HS3ST1, BTC, ANO2, AQP1, EHMT1, DHRS2, LPGAT1, APPBP2, EDNRB, ATPAF2, SH3BP5,
HFE, ACSBG1, AP1M2, EML3, NIPSNAP1, EPRS1, ANO1, CCL5, JMJD6, APOC4, ADH5, RAD9A, DNAJC4, HPRT1, COL8A1, DPYD, FAM163A, SMC1A, GP2, HROB, HIKESHI, ZNF586, EED, QTMAN, MELK,
PSMD2, JADE2, ARHGAP25, ESRRA, GNL3LP1, CYLD, ADCY2, ARPC2, AMACR, CBFB, ABCG1, HEG1, BHLHE40, RBM6, NTRK2, ATP6V1E1, KIF14, ANKRD55, GOLPH3L, SESN1, GFER, BABAM2, IKBKE, SGCB, UTP25,
EGFR, TNFRSF4, HSD17B11, ASIC2, BNC1, SCP2, PVRIG

Gene set: CPC009 A375 6H-BRD-K81814927-10.0
